ML264_A-172
Homo sapiens, Harmonizome dataset Tahoe Therapeutics Tahoe 100M Perturbation Atlas

ML264 perturbation in A-172 cell line (Tahoe Therapeutics)

Set type: drug perturbation
Association: gene-drug perturbation associations by differential expression of gene following drug perturbation
Measurement: gene expression by RNA-seq

Increased expression (100):
- HSPA5 (heat shock protein family A (Hsp70) member 5)
- KCNMA1 (potassium calcium-activated channel subfamily M alpha 1)
- HNRNPA2B1 (heterogeneous nuclear ribonucleoprotein A2/B1)
- PALM2AKAP2 (PALM2 and AKAP2 fusion)
- HSP90B1 (heat shock protein 90 beta family member 1)
- AKAP12 (A-kinase anchoring protein 12)
- CANX (calnexin)
- HSP90AB1 (heat shock protein 90 alpha family class B member 1)
- CALR (calreticulin)
- TRIO (trio Rho guanine nucleotide exchange factor)
- ABCA1 (ATP binding cassette subfamily A member 1)
- SQSTM1 (sequestosome 1)
- AHNAK (AHNAK nucleoprotein)
- SPTBN1 (spectrin beta, non-erythrocytic 1)
- MYH9 (myosin heavy chain 9)
- ABL2 (ABL proto-oncogene 2, non-receptor tyrosine kinase)
- ANXA2 (annexin A2)
- CDH13 (cadherin 13)
- ITGB1 (integrin subunit beta 1)
- FSTL1 (follistatin like 1)
- CD44 (CD44 molecule (IN blood group))
- ITGA3 (integrin subunit alpha 3)
- DST (dystonin)
- SEPTIN9 (septin 9)
- COL3A1 (collagen type III alpha 1 chain)
- RHOBTB3 (Rho related BTB domain containing 3)
- DCBLD2 (discoidin, CUB and LCCL domain containing 2)
- HIVEP2 (HIVEP zinc finger 2)
- NAV2 (neuron navigator 2)
- FNDC3B (fibronectin type III domain containing 3B)
- TPM4 (tropomyosin 4)
- EEF2 (eukaryotic translation elongation factor 2)
- ARHGEF10 (Rho guanine nucleotide exchange factor 10)
- ANKRD11 (ankyrin repeat domain 11)
- OGA (O-GlcNAcase)
- TPM3 (tropomyosin 3)
- PTMA (prothymosin alpha)
- ETS1 (ETS proto-oncogene 1, transcription factor)
- ENO1 (enolase 1)
- FLNB (filamin B)
- MDM2 (MDM2 proto-oncogene)
- FAM107B (family with sequence similarity 107 member B)
- PPP1R15A (protein phosphatase 1 regulatory subunit 15A)
- APP (amyloid beta precursor protein)
- HDAC9 (histone deacetylase 9)
- P4HA1 (prolyl 4-hydroxylase subunit alpha 1)
- SPTAN1 (spectrin alpha, non-erythrocytic 1)
- BNIP3L (BCL2 interacting protein 3 like)
- TPT1 (tumor protein, translationally-controlled 1)
- MYOF (myoferlin)
- FLNA (filamin A)
- CD109 (CD109 molecule)
- SERPINE1 (serpin family E member 1)
- ASPH (aspartate beta-hydroxylase)
- HNRNPH1 (heterogeneous nuclear ribonucleoprotein H1)
- HSPA9 (heat shock protein family A (Hsp70) member 9)
- TNFRSF10B (TNF receptor superfamily member 10b)
- HELZ (helicase with zinc finger)
- CRIM1 (cysteine rich transmembrane BMP regulator 1)
- SMG1 (SMG1 nonsense mediated mRNA decay associated PI3K related kinase)
- YWHAZ (tyrosine 3-monooxygenase/tryptophan 5-monooxygenase activation protein zeta)
- PRKAG2 (protein kinase AMP-activated non-catalytic subunit gamma 2)
- PLOD2 (procollagen-lysine,2-oxoglutarate 5-dioxygenase 2)
- KLF7 (KLF transcription factor 7)
- RTN4 (reticulon 4)
- CALM2 (calmodulin 2)
- SCD (stearoyl-CoA desaturase)
- ERBIN (erbb2 interacting protein)
- YWHAE (tyrosine 3-monooxygenase/tryptophan 5-monooxygenase activation protein epsilon)
- ZMIZ1 (zinc finger MIZ-type containing 1)
- ERO1A (endoplasmic reticulum oxidoreductase 1 alpha)
- SPAG9 (sperm associated antigen 9)
- CAPN2 (calpain 2)
- DSPP (dentin sialophosphoprotein)
- CTNNA1 (catenin alpha 1)
- IGFN1 (immunoglobulin like and fibronectin type III domain containing 1)
- RND3 (Rho family GTPase 3)
- EEF1A1 (eukaryotic translation elongation factor 1 alpha 1)
- GFPT1 (glutamine--fructose-6-phosphate transaminase 1)
- NR3C1 (nuclear receptor subfamily 3 group C member 1)
- PABPC1 (poly(A) binding protein cytoplasmic 1)
- CALU (calumenin)
- RAB1A (RAB1A, member RAS oncogene family)
- PLEC (plectin)
- MACF1 (microtubule actin crosslinking factor 1)
- NAP1L1 (nucleosome assembly protein 1 like 1)
- TAC4 (tachykinin precursor 4)
- GAPDH (glyceraldehyde-3-phosphate dehydrogenase)
- DDIT4 (DNA damage inducible transcript 4)
- ADAM9 (ADAM metallopeptidase domain 9)
- BCL2L1 (BCL2 like 1)
- MSANTD3 (Myb/SANT DNA binding domain containing 3)
- GOLGA4 (golgin A4)
- AP2B1 (adaptor related protein complex 2 subunit beta 1)
- IARS1 (isoleucyl-tRNA synthetase 1)
- GBE1 (1,4-alpha-glucan branching enzyme 1)
- ADM (adrenomedullin)
- ELL2 (elongation factor for RNA polymerase II 2)
- CTBP2 (C-terminal binding protein 2)
- RNF168 (ring finger protein 168)

Decreased expression (100):
- IGFBP3 (insulin like growth factor binding protein 3)
- TMSB10 (thymosin beta 10)
- SPARC (secreted protein acidic and cysteine rich)
- ADAMTS6 (ADAM metallopeptidase with thrombospondin type 1 motif 6)
- MYADM (myeloid associated differentiation marker)
- SUCNR1 (succinate receptor 1)
- LOX (lysyl oxidase)
- MX2 (MX dynamin like GTPase 2)
- KCNQ5 (potassium voltage-gated channel subfamily Q member 5)
- COL8A1 (collagen type VIII alpha 1 chain)
- POTEF (POTE ankyrin domain family member F)
- ABI3BP (ABI family member 3 binding protein)
- ZBTB20 (zinc finger and BTB domain containing 20)
- FN1 (fibronectin 1)
- SEMA5A (semaphorin 5A)
- SAMD9 (sterile alpha motif domain containing 9)
- IFITM1 (interferon induced transmembrane protein 1)
- DIRAS3 (DIRAS family GTPase 3)
- NAV1 (neuron navigator 1)
- PFN1 (profilin 1)
- TFPI (tissue factor pathway inhibitor)
- ZFP36L1 (ZFP36 like 1 zinc finger CCCH-type)
- HLA-B (major histocompatibility complex, class I, B)
- PODXL (podocalyxin like)
- IFI16 (interferon gamma inducible protein 16)
- CACNA2D3 (calcium voltage-gated channel auxiliary subunit alpha2delta 3)
- SORBS2 (sorbin and SH3 domain containing 2)
- TPM1 (tropomyosin 1)
- VIM (vimentin)
- PDE4D (phosphodiesterase 4D)
- MT1X (metallothionein 1X)
- RBMS3 (RNA binding motif single stranded interacting protein 3)
- FRMD4A (FERM domain containing 4A)
- RSAD2 (radical S-adenosyl methionine domain containing 2)
- TAGLN2 (transgelin 2)
- IFITM3 (interferon induced transmembrane protein 3)
- MRPS6 (mitochondrial ribosomal protein S6)
- LY6E (lymphocyte antigen 6 family member E)
- S100A4 (S100 calcium binding protein A4)
- S100A6 (S100 calcium binding protein A6)
- SLC5A3 (solute carrier family 5 member 3)
- TNS3 (tensin 3)
- MAP1B (microtubule associated protein 1B)
- TIMP2 (TIMP metallopeptidase inhibitor 2)
- DHRSX (dehydrogenase/reductase X-linked)
- HLA-C (major histocompatibility complex, class I, C)
- MT2A (metallothionein 2A)
- TAPBP (TAP binding protein)
- FTH1 (ferritin heavy chain 1)
- RIGI (RNA sensor RIG-I)
- HSPB1 (heat shock protein family B (small) member 1)
- PSD3 (pleckstrin and Sec7 domain containing 3)
- ISG15 (ISG15 ubiquitin like modifier)
- S100A10 (S100 calcium binding protein A10)
- VEGFC (vascular endothelial growth factor C)
- IL1RAPL1 (interleukin 1 receptor accessory protein like 1)
- SMIM44 (small integral membrane protein 44)
- DDX60 (DExD/H-box helicase 60)
- SAMD9L (sterile alpha motif domain containing 9 like)
- ZC3HAV1 (zinc finger CCCH-type containing, antiviral 1)
- PEA15 (proliferation and apoptosis adaptor protein 15)
- BSG (basigin (Ok blood group))
- PRSS23 (serine protease 23)
- TENM3 (teneurin transmembrane protein 3)
- ARL4C (ARF like GTPase 4C)
- KRT81 (keratin 81)
- PHLDA1 (pleckstrin homology like domain family A member 1)
- SLC8A1 (solute carrier family 8 member A1)
- COL6A1 (collagen type VI alpha 1 chain)
- DKK1 (dickkopf Wnt signaling pathway inhibitor 1)
- CDC42EP3 (CDC42 effector protein 3)
- GNB2 (G protein subunit beta 2)
- GNAI2 (G protein subunit alpha i2)
- RNF213 (ring finger protein 213)
- JAZF1 (JAZF zinc finger 1)
- SP100 (SP100 nuclear body protein)
- LINGO2 (leucine rich repeat and Ig domain containing 2)
- SLCO1B3-SLCO1B7 (SLCO1B3-SLCO1B7 readthrough)
- SLC38A1 (solute carrier family 38 member 1)
- FRMD5 (FERM domain containing 5)
- NPR2 (natriuretic peptide receptor 2)
- CBX3 (chromobox 3)
- KATNAL1 (katanin catalytic subunit A1 like 1)
- CAPNS1 (calpain small subunit 1)
- IFI44L (interferon induced protein 44 like)
- DDX60L (DExD/H-box 60 like)
- COL5A1 (collagen type V alpha 1 chain)
- IFI27 (interferon alpha inducible protein 27)
- IFIH1 (interferon induced with helicase C domain 1)
- LOC112694756 (uncharaterized LOC112694756)
- CPLANE1 (ciliogenesis and planar polarity effector complex subunit 1)
- WARS1 (tryptophanyl-tRNA synthetase 1)
- CCND1 (cyclin D1)
- MXRA5 (matrix remodeling associated 5)
- HERC6 (HECT and RLD domain containing E3 ubiquitin protein ligase family member 6)
- CDH2 (cadherin 2)
- PLSCR1 (phospholipid scramblase 1)
- GDI1 (GDP dissociation inhibitor 1)
- NSRP1 (nuclear speckle splicing regulatory protein 1)
- AGRN (agrin)
